Organism: Homo sapiens
Source: Enrichr library Disease Perturbations from GEO
Set type: genes differentially expressed in disease samples or models against controls
Resource: http://www.ncbi.nlm.nih.gov/geo/

Up-regulated or higher (310):
ABCB1, ABCB4, ABCG1, ACKR1, ACP3, ADAMDEC1, ADRA2C, AFDN-DT, AGR2, AKR1C3, ALKAL2, ANGPTL7, ANXA3, APLNR, APOLD1, ARFGEF3, ARHGAP18, ASPN, ATP8B1, BEND4, BGN, BIK, BLNK, BMPR1B, C11orf52,
C14orf39, C1orf116, C9orf152, CA12, CCN2, CD24, CDH1, CDH19, CDH3, CFI, CHI3L1, CHST15, CLDN1, CLDN8, CNTNAP2, COL10A1, COL11A1, COL15A1, COLEC12, COMP, COXFA4L3, CPXM1, CPZ, CREB3L4, CRISP3,
CRISPLD1, CRMP1, CRNDE, CRYBG1, CSGALNACT1, CST2, CTHRC1, CUX2, CXCL14, CYP1B1, CYTOR, DHCR24, DIO2, DKK2, DLX1, DNASE2B, DSP, DUSP4, DUSP5, DUSP6, ECSCR, EGR2, ELAPOR1, ELOVL7, ENC1,
EPCAM, ERG, ERP27, ESRP1, ESRP2, EVI2A, EYA1, F5, FABP3, FAM3B, FAP, FAT1, FBXO32, FIBIN, FIGN, FJX1, FLJ37786, FMO1, FMO2, FNBP1L, FOLH1, FOLH1B, FOXA1, FREM1, FRY,
FXYD3, GCNT1, GMPR, GOLM1, GPNMB, GPR160, GPR171, GPR34, GRAMD2B, GREM1, GRHL2, GTF2H3, GUCY1A1, GUCY1A2, H1-2, H2AC18, H2AC6, H2AC8, H2BC12L, H2BC21, H2BC4, H2BC5, H2BC8, HBB, HHIP,
HIGD1B, HLA-DQA1, HLX, HMGN2P46, HOMER2, HOXA9, HOXB13, HOXB2, HOXB3, HOXC6, HOXD-AS2, HOXD4, HOXD8, HPN, HTR2B, IER5L, IFI27, IGFBP2, IGFBPL1, IGFN1, IGSF6, INHBA, IRF8, IRX4, ISM1,
ITGBL1, JAM2, KCNJ2, KCNN4, KCNS3, KLK2, KLK3, KRT18, LAMP3, LAMP5, LEF1-AS1, LGI1, LHFPL6, LIMA1, LINC00920, LINC00922, LINC01088, LINC01305, LMO2, LOC100130705, LOC100131541, LOC100134822, LOC100287411, LOC100288745, LOC100505730,
LOC100506979, LOC100507374, LOC145837, LOC151878, LOC157503, LOC284219, LOC346887, LOC731932, LPL, LRRC32, LRRN4CL, LRRTM2, LTF, LY96, MAL2, MAP7D2, MARCKSL1, MB, MEOX1, MFAP5, MGC24103, MIA, MLPH, MMEL1, MPPED2,
MRAP2, MSMB, MUC1, MYBPC1, MYO5B, MYO5C, NKX3-1, NKX3-2, NNMT, NOX4, NPY, NR1H3, NTM, NUAK1, OLFML2A, OLFML2B, OR51E1, OR51E2, PAM, PCA3, PCDH17, PCDH7, PCOTH, PDGFRL, PDLIM5,
PFKFB3, PKP2, PLA1A, PLA2G2A, PLEKHA7, PLPP2, PLXDC1, PODXL, POSTN, POTEM, PPDPFL, PRAC1, PROS1, PROSER2, PRR15L, RAB17, RAB25, RAB3B, RASEF, RASSF2, RBM20, RERG, RFPL2, RGS17, RHPN2,
RIMS2, RSPO3, RUBCNL, RUNDC3B, S100A10, SAA2, SAMD13, SASH1, SATB1, SEL1L2, SERINC5, SERTM1, SFRP1, SFRP4, SGIP1, SGK1, SHISA6, SLC38A11, SLITRK5, SMCO4, SMIM31, SNCAIP, SORD, SPDEF, SPINK13,
SPON2, ST8SIA6-AS1, STEAP1, TAFA5, TARP, TBC1D4, TGFBI, THBS2, THBS4, THY1, TMC4, TMC5, TMEM130, TMEM178A, TMEM255A, TMSB15A, TPD52, TRPM8, TSPAN1, TSPAN13, TSPAN8, TSTD1, TWIST1, TXN, VAMP8,
VOPP1, WIF1, WT1, XRCC2, ZFPM2, ZG16B, ZNF185, ZNF217, ZNF385D, ZNF521

Down-regulated or lower (289):
LINC00968 SERPINA5 PPARG LOC285812 BRINP3 SLC7A3 PCDHA1 DOCK3 JADE3 CSMD3 EPHB1 SEMA3E ELANE OCA2 LINC00622 AKAP19 PKIA MAL HOXD11 LOC284513 RNF112 G0S2 LY6G6D ELMOD1 PTGDS
HCG11 ILF3-DT KCNJ3 GIPC2 SPAG1 COCH LOC100289230 CHGB GLIS3 RBP1 VSIG10L CCDC80 NDNF KANK4 RBP4 ADGRD1 EFEMP1 SPON1 AS3MT WNT5A F10 SGCD CFHR1 SMTNL2 STAC
ANKRD45 GCH1 KCNK3 LRP1B C16orf89 BCO2 TBX5-AS1 ARHGAP28 COLEC11 IGF1 SPMIP6 SPOCK3 MIR30C2 LOC100129463 HS3ST3A1 MLC1 HMGCLL1 LOC100130219 PDE3B CYP3A5 TMEM158 DKK1 MMP23B LOC100505728 ATP1A2
HOOK1 SAMD12 PRIMA1 SGCG STYXL2 NTNG1 PLAC9 ALPK3 FAM107A SCARA5 KL DPT LRRN1 HSD11B1 XK IGSF1 RSPH9 ARSJ ENTPD3 GATA5 OSBPL6 LOC257396 PPL HAPLN1 PTGS1
ACTC1 TCIM IMPA2 ST8SIA1 LGR6 LAMB1 KCNB1 SLC47A1 GATA6-AS1 PCDHB16 CNTN3 THSD7A TVP23A SYBU CPE SMOC1 FBLN7 LOC100132147 SLITRK6 ZNF536 RNF139-DT CADPS PPP5D1P FLJ30901 NTRK3
EGFL6 ISL2 GPM6A DPY19L2P2 S100A4 TMEM132C TSLP SLC27A6 PTX3 FABP7 CKM STARD4 TSPOAP1-AS1 IL17D PRKAR2B SMIM10L2B LINC01082 MAEL CA3 TRHDE-AS1 NTRK1 NPY6RP CCDC85A GSTM5 EID3
LINC00472 C12orf75 PLCL1 MTFMT TMEM200C HSD11B2 CLGN PRSS35 KCNT2 PRKCB LOC101928731 C5orf34 MAP2 FAM169A C6 EDNRB MME TAFA1 BMP5 PDE1C GPRC5A GPX3 BST2 FBLN2 TRIM16
SLC39A4 VSTM2A LOC100289508 CDH10 NELL2 TIMP4 KRT14 CD200 EPHA7 CFD SRPX CFH AGTR1 LINC00856 ODAD3 SRD5A2 VSTM2A-OT1 NTN4 ATRNL1 SYTL2 RBPMS2 GABRE FGF7P3 NPFFR2 LOC284244
GATA6 BDNF TMEM37 PRR18 FBXL21P TMEM100 NAT2 GLIS1 TMEM35A CA14 LOC100132356 RYR2 LOC100505811 NRK CES1 PKIB LOC101927359 MYOCD DMKN H19 DYNLRB2 TCERG1L LRRN3 EMP3 PLD5
LNPK HS6ST2 RAB9B HHIPL2 EMB CHN1 SBSPON KCTD14 BEX5 EMX2 WNT2 PPP1R1A OR7E47P IP6K3 RAB40A SYT1 TMEM176A ARHGEF9 PENK DNAAF10 CLEC3B FKRP CXCL13 ASPA HOXD10
LIMCH1 LOC729680 LOC286191 FOXF2 LSAMP MST1 HSPB3 CHODL ADAMTS5 LINGO2 FXYD6 TFPI UQCC2 PON3 IGDCC4 FBXL2 MIR4453HG FOXQ1 NME5 ZNF804A LOC100506870 TRHDE C8orf34 GPM6B LOC100132741
ID4 SACS CPAMD8 GSTM3 LOC101927668 RBFOX1 LOC101928307 NUP93 KRT17 RASL12 ACTA1 HYMAI SLC38A5 HOXD13

Gene list: prostate cancer DOID-10283 human GSE26910 sample 603
Study: GSE26910
